Gene set: ALAS1
Species: Homo sapiens
Database: Harmonizome dataset LINCS L1000 CMAP CRISPR Knockout Consensus Signatures
Description: 5'-aminolevulinate synthase 1. This gene encodes the mitochondrial enzyme which is catalyzes the rate-limiting step in heme (iron-protoporphyrin) biosynthesis. The enzyme encoded by this gene is the housekeeping enzyme; a separate gene encodes a form of the enzyme that is specific for erythroid tissue. The level of the mature encoded protein is regulated by heme: high levels of heme down-regulate the mature enzyme in mitochondria while low heme levels up-regulate. A pseudogene of this gene is located on chromosome 12. Alternative splicing results in multiple transcript variants encoding different isoforms. [provided by RefSeq, Jan 2015] (NCBI Entrez Gene Database, 211)
Link: https://ncbi.nlm.nih.gov/gene/211
Set type: gene perturbation
Association: gene-gene associations by differential expression of gene A following perturbation of gene B
Measurement: gene expression by L1000 assay

Increased expression (250):
RPS4Y1, EIF1AY, KDM5D, GAPDH, PEG3, MAMLD1, MAP7, TYMS, PCNA, MS4A6A, GUSBP3, CRIP1, KRT19, HOPX, P2RY14, CPE, RNASE6, PCLAF, CDC45, LGALS1, RBM3, MGP, PLN, HMGB2, FGF13,
GTF2H5, PTPRN2, CCND2, MS4A4A, GTF2H2B, PRDX2, UGT2A3, H2AX, GINS1, NDN, WASHC4, ATP8B1, HMGB3, PDLIM2, CHEK2, APOA1, LUM, CCR2, ARPC3, SH3YL1, SLC27A2, PTGIS, PDIA3, GUCY1A1, AKAP7,
MB, LMO2, SFTPB, PRKCB, SLC2A3, SRSF7, OAT, LGALS2, GREB1, CASP1, LDB3, PWP1, LACTB2, CCNG1, NPY1R, PITX1, DMAC2L, IARS2, RCAN2, CYBA, U2AF1, RPL26L1, SUB1, PCTP, DNAJC15,
PDZK1, SCG5, TFPI, AFP, TMED2, SNRPG, SNRPE, SHTN1, RBPMS, MSLN, SLC16A4, SRSF6, CDH1, PDLIM3, ACTR6, KCNE4, EIF4A1, EPCAM, LY6E, ATP5F1E, FLNA, CDCA4, PARK7, FRZB, METRN,
ASF1A, NPIPB3, ZDHHC6, ATF1, MYO5C, HHEX, CCNC, YWHAZ, POLE2, ANXA4, RAN, NPY, RNF139, SRSF3, SEC23A, UBE2N, MBD1, COQ2, PFDN5, CHGB, F8, NUP37, YWHAE, ACE2, NSDHL,
CD99, ARHGDIB, HMGN1, USP9Y, LARS1, GALNT11, ATP5MG, ADAMDEC1, SEPTIN2, S100A10, CENPU, TDRD7, AZF1, IGF1, CADM1, SST, EFHD1, TPD52L2, MAF, EAPP, PFDN4, IQGAP2, MYL6B, SNX10, EEF1D,
DYNLL1, AHCY, CPVL, RNPS1, FNBP1, PRR11, DCPH1, CCDC92, SEPTIN11, RPL13, MPZL2, F13A1, ECM1, UBE2D2, FRMD4B, CETN2, C1QBP, CCNA2, ADGRG6, LEPROTL1, DNM1L, FGB, SPINT2, MTERF3, CKS2,
CST3, VPS28, RHOB, ACAT2, NUSAP1, ZNF721, GLIPR1, OLA1, PCSK1N, MN1, GINS2, SPINK2, HGSNAT, TNFSF13B, FABP7, RAD21, GOLGA8H, APOA2, PBLD, PASK, MRPL13, MCM6, ACTA1, RANBP1, RPS25,
H2AZ1, ADO, DDX3Y, NDUFC1, MACROH2A1, BIRC5, KCTD12, CELSR1, NELL1, YTHDC2, SERPINA1, RPL35, ANXA5, ALDH1A1, UGT2B28, NAT1, MRPS28, LPXN, SERPINF1, DPYSL3, CRIP2, MGST2, VCAN, CNOT9, RBX1,
PPP1CB, RETREG3, COASY, ZDHHC11, NTS, PPA2, RPL11, LANCL1, LSM5, HOXC6, MYL6, GCH1, LAMP5, ZNF160, PTP4A3, SFPQ, KLK6, C7, BCLAF1, NDFIP1, COL15A1, LGALS13, GGT1, FKBP3, SKP1

Decreased expression (250):
CHI3L1 ALAS1 XIC GBP2 SEMA3C ROBO1 GPNMB ALOX5 CXCL8 GBE1 TCN1 CD55 BAMBI CXCL2 PITX3 TIMM22 MGLL MAN1C1 CXCL1 ARG1 SLPI HMOX1 AQP9 TFRC CA2
AKAP12 HMGCS2 RND3 GJA1 PFKFB3 VEGFA MLLT11 S100A9 LTF ZEB1 PLAT CXCL3 SLC7A1 DST C14orf132 PI3 IL7R CDK14 ZC3H12A GBP1 ALDH3B2 NPC1 HTRA1 MT1X MET
PAX5 FNDC3B WLS BCAT1 ARMCX2 TFF3 PRKCA CYP4B1 FTH1 CA12 HSPA2 FBN2 CHI3L2 KLF5 TRIB3 CD58 GPD1L AKR1C3 OSBPL10 BTG1 CEBPA SELENBP1 PLAUR TBC1D4 LAMP3
TUFT1 DEFA4 BASP1 HK2 TFPI2 IGFBP2 CIAO3 CHST2 PTN KLHL21 SGK1 ZC3HAV1 ARHGEF18 GPER1 S100A8 GATM RGCC S100A2 H2BC5 SOD2 CEACAM8 PTGS2 LONP1 SLC38A1 DAXX
TUBB6 USP7 GAREM1 SPTBN1 SERPINB4 IL1R1 ADM PLEKHM1 DLX5 IL6 GFPT2 CAST ITPKB ANXA3 CCN2 LOX S100A7 CEBPB PRTN3 FRY HSPH1 TLE1 WARS1 MECOM ABHD5
SCGB2A2 SWAP70 ZBTB38 DIPK1A HAS1 GOLIM4 OS9 IRS2 SPOCK1 DACH1 FPR1 SERPING1 RUBCNL UST ID3 SNX13 GRB7 SLC2A1 SLC7A8 EMX2 RALBP1 FGR RUNX1T1 PF4 LCN2
BCHE ATG2A VNN2 SORL1 PLS3 MT1G ASS1 KRT23 LHFPL2 IL1B SCGB1A1 CD44 FOXN3 NAV2 FBP1 RCAN1 SHC1 MME GAP43 LOXL2 BCL6 ACOT9 PPBP LITAF RGS4
AZU1 COCH POF1B PPARG CEMIP TAP1 CNN3 SEMA5A PRG2 APOL1 TP63 PDP1 FCN1 DIRAS3 RAI14 PLPP3 CPA3 FAIM SOX9 NETO2 SLC7A11 DNMBP OXTR FOXD1 MINK1
CLTB SPART GPR137B IFRD1 CTSD CCDC86 JUNB TUBB2A AMDHD2 SETD2 ARL4A RRAGD ADGRA3 SYT17 DDX3X TCF12 CUX1 BID CSRP2 BMP7 VIPR1 C5AR1 ABCC1 PTPRZ1 IGLL1
TMEM140 TMSB15A MMP19 EHD1 H2AC6 CLC PDZD8 CLN3 KCNN4 EREG STC2 PDCD6IP MMP9 RABGAP1L LRP4 CDCP1 BPI GAB2 MARCHF6 XYLT1 EIF2AK3 ZIC1 LYRM4 GADD45A CLCN3
